Markers Present In L6b Rgs12 Glutamatergic Neurons PMID26727548
Homo sapiens, Enrichr library HDSigDB Human 2021

Study: PMID:26727548
Set type: gene signatures collected for Huntington's disease research
Resource: https://www.hdinhd.org/

Genes (10):
ADGRG6, CCN2, ARHGAP25, LMAN1L, NXPH4, CPLX3, CIDEA, SLA, LY6G6E, CLIC5
